Organism: Homo sapiens
Source: Harmonizome dataset DeepCoverMOA Drug Mechanisms of Action
Set type: drug perturbation
Association: gene-small molecule associations by differential expression of gene following small molecule perturbation
Measurement: protein expression by mass spectrometry

High expression (99):
MPHOSPH9, CYBA, MYH4, CCDC9B, MIIP, RNF130, SYDE1, SYNGAP1, VMA22, H1-0, ZNF282, HSPA14, KLC1, ATXN7L3B, HEMK2, PLXNB1, AKAP6, H1-2, STK40, FAT4, TET3, LYRM1, CEP63, TRIM62, LIPH,
ZC3H6, DOLK, JAK2, NUDT8, CELSR3, ZNF646, CD99, PGAP4, LOXL2, H1-4, PXMP4, SYPL1, HNRNPK, MTF1, PRR5, MIEN1, NOTCH3, TINAGL1, TRIM23, RNF139, PRKAA2, ZNF484, PRAME, KLHL23, ENO1,
GPANK1, LIPA, TMCC3, NAPB, RPL26, MIS12, PNPLA2, DALRD3, DDIT4, XRCC5, TEAD3, TRAPPC3, UBQLN2, WHAMM, CTDNEP1, SERPINC1, USP27X, NDRG2, SORT1, MIGA1, MDP1, KIAA1586, SMYD2, SLC7A2, ASAP2,
ALG12, DDT, IER3IP1, ATMIN, SMC1B, OSBPL2, SP140L, LMOD1, FAM241A, ATP5F1D, MAT1A, VSNL1, H1-5, CALM2, REV3L, RNF145, NDRG1, LGALS1, ZNF594, TOMM5, PUM1, CEP70, FOXO1, GCA

Low expression (100):
EIF3C ACTBL2 FAM110C PITPNM1 ZBTB4 ADAM22 RAB27B KDM5B ARHGAP22 SAXO6 ZMAT5 ZNF276 AXIN2 ALG10B SLC12A4 LNX2 CREG1 ZSCAN26 SLC39A7 TTLL4 PLEKHG5 TMSB10 CMC1 NOVA1 METTL25
MBOAT2 AASS ZFP36 DAP NCAPH2 PTPN18 FGD1 ZFP30 SUGCT ATM TUBAL3 ATL1 ZNF469 TREX1 H2BC26 NDOR1 NLGN2 MCPH1 MDM2 C1orf52 SLC35A5 SETD9 ITGA7 PECR OPA3
SHANK2 CFAP58 UNC93B1 HSPA1L SON UCHL5 SPIN4 NADSYN1 TMPPE RHBDD2 FAM13A COL14A1 PGK2 KMT2B PEX6 ADAMTS14 MID1IP1 SPATA2L ARHGEF4 PIGH TRIM9 NAT9 ARMC7 TBX3 MYZAP
PPP1R26 RNF220 CRIP2 SMO SPPL2A DHRS2 BRK1 AZIN1 DEDD TNK2 PIP4P2 WASHC4 SYBU DEPDC5 CUEDC1 ANKRD2 PDLIM3 GSTA1 HIVEP3 MTG1 CARD8 RERE TMEM161A DEGS1 TAF1L

Set: BMY 7378
Link: https://pubchem.ncbi.nlm.nih.gov/compound/210172
